Gene list: CRCGN017_MCF10A.TP53.M_24H:F18
Species: Homo sapiens
Database: Harmonizome dataset Carcinogenome Chemical Perturbation Carcinogenicity Signatures
Description: 1,2-dibromoethane 10.99 um perturbation at 24 h in MCF10A.TP53.M (Carcinogenome)
Set type: small molecule perturbation
Association: gene-small molecule perturbation associations by differential expression of gene following small molecule perturbation
Measurement: gene expression by L1000 assay

Increased expression (7):
- STAP2 (signal transducing adaptor family member 2)
- CCP110 (centriolar coiled-coil protein 110)
- CNRIP1 (cannabinoid receptor interacting protein 1)
- AGL (amylo-alpha-1,6-glucosidase and 4-alpha-glucanotransferase)
- VGLL4 (vestigial like family member 4)
- ADAM10 (ADAM metallopeptidase domain 10)
- PCDHB11 (protocadherin beta 11)

Decreased expression (9):
- SLC7A5 (solute carrier family 7 member 5)
- BASP1 (brain abundant membrane attached signal protein 1)
- TRAPPC3 (trafficking protein particle complex subunit 3)
- TARBP1 (tRNA guanosine 2 -O-methyltransferase TARBP1)
- BAG3 (BAG cochaperone 3)
- ADH5 (alcohol dehydrogenase 5 (class III), chi polypeptide)
- PCNA (proliferating cell nuclear antigen)
- UBE3C (ubiquitin protein ligase E3C)
- MRPS15 (mitochondrial ribosomal protein S15)
